Organism: Homo sapiens
Source: Harmonizome dataset Carcinogenome Chemical Perturbation Carcinogenicity Signatures
Set type: small molecule perturbation
Association: gene-small molecule perturbation associations by differential expression of gene following small molecule perturbation
Measurement: gene expression by L1000 assay

Increased expression (15):
- MAPKAPK5 (MAPK activated protein kinase 5)
- UBQLN2 (ubiquilin 2)
- KIF5C (kinesin family member 5C)
- VGLL4 (vestigial like family member 4)
- GRB10 (growth factor receptor bound protein 10)
- ZNF589 (zinc finger protein 589)
- TENT4A (terminal nucleotidyltransferase 4A)
- GNA15 (G protein subunit alpha 15)
- CPE (carboxypeptidase E)
- COMP (cartilage oligomeric matrix protein)
- VPS51 (VPS51 subunit of GARP complex)
- TDP2 (tyrosyl-DNA phosphodiesterase 2)
- DDX54 (DEAD-box helicase 54)
- CDT1 (chromatin licensing and DNA replication factor 1)
- PI4KA (phosphatidylinositol 4-kinase alpha)

Decreased expression (28):
- ACOT9 (acyl-CoA thioesterase 9)
- UFM1 (ubiquitin fold modifier 1)
- FASTKD5 (FASTK mitochondrial RNA regulator 5)
- PRPF4 (pre-mRNA splicing tri-snRNP complex factor PRPF4)
- SLC5A6 (solute carrier family 5 member 6)
- CCNB1 (cyclin B1)
- HAT1 (histone acetyltransferase 1)
- ADH5 (alcohol dehydrogenase 5 (class III), chi polypeptide)
- CDC42SE1 (CDC42 small effector 1)
- PPP2R3C (protein phosphatase 2 regulatory subunit B''gamma)
- POLE3 (DNA polymerase epsilon 3, accessory subunit)
- CNDP2 (carnosine dipeptidase 2)
- SFXN1 (sideroflexin 1)
- SLC31A1 (solute carrier family 31 member 1)
- SEC61A1 (SEC61 translocon subunit alpha 1)
- HEATR1 (HEAT repeat containing 1)
- AP1S1 (adaptor related protein complex 1 subunit sigma 1)
- HSDL2 (hydroxysteroid dehydrogenase like 2)
- DNAH7 (dynein axonemal heavy chain 7)
- FAM131A (family with sequence similarity 131 member A)
- CGB8 (chorionic gonadotropin subunit beta 8)
- HABP4 (hyaluronan binding protein 4)
- ERH (ERH mRNA splicing and mitosis factor)
- DYNC1I2 (dynein cytoplasmic 1 intermediate chain 2)
- DLST (dihydrolipoamide S-succinyltransferase)
- TMED1 (transmembrane p24 trafficking protein 1)
- TCTN2 (tectonic family member 2)
- TAF15 (TATA-box binding protein associated factor 15)

Gene list: CRCGN015_MCF10A.WT.HP_24H:C10
cimetidine 99.96 um perturbation at 24 h in MCF10A.WT.HP (Carcinogenome)
